CLCNKB
Homo sapiens, Harmonizome dataset LINCS L1000 CMAP CRISPR Knockout Consensus Signatures

Link: https://ncbi.nlm.nih.gov/gene/1188
Set type: gene perturbation
Association: gene-gene associations by differential expression of gene A following perturbation of gene B
Measurement: gene expression by L1000 assay

Increased expression (249):
HSPB1, CXCL14, MAOA, SELENOP, TFPI, LYZ, FABP1, AQP3, CSGALNACT1, TMT1A, PRKACB, RNF167, IFITM1, ARG2, OLFM4, ROBO1, FBXO11, SYBU, PON2, MGAM, MT1X, UGP2, ARG1, TCEAL2, FGF13,
CTSC, NRN1, UBE2E3, HAT1, SVIL, RUBCNL, NAV2, BCL11B, ZNF91, ADD3, COL4A5, FGFR3, ANXA3, GCA, ALDH6A1, TXNDC9, MAGEA12, GNAQ, PAH, ERGIC2, OLFM1, LPAR6, TUBB2A, SORBS1, MS4A3,
ZBTB16, SLC22A4, PCLO, LRRC17, PCSK1, RCN2, IFI16, APOA2, GPC3, SCNN1A, PLN, KRT1, VWF, C1RL, CEP68, COL21A1, ST13, DCK, FMR1, PEG3, PRAME, WASHC4, IL6ST, CMPK1, CDC42,
HHEX, SPARCL1, FHL1, DLD, RRM2, SSX2IP, IGFBP2, PTPRZ1, EPAS1, PCP4, NLGN4X, BCHE, F3, CCNG1, A2M, PAK1, CETN2, NHS, ZFP36L1, GNAS, CD9, CCK, SELL, OSTM1, TRMT5,
GREB1, ALDH5A1, DIRAS3, CFD, PRUNE2, ASCL1, AK4, STAT3, LANCL1, ITGA6, MAGEA3, SORL1, ZHX2, NUCKS1, PIPOX, ITM2C, RGS5, ERLIN2, ERAP2, CYP4F3, IGFBP1, SPARC, ORC4, TAF9B, TMX4,
LEFTY1, MPO, PCYOX1, NIBAN1, RCAN1, CD74, XRCC5, NSG1, TCEA1, MPPED2, MSX1, TIMM22, EIF5A, GCC2, KRT20, PBX1, LY75, NFIB, APOB, LTB, FTO, KCNJ16, NPTX2, COPS7A, ACSM3,
GGH, CAB39, AFP, MYO1C, HEY2, NFATC3, RBM3, MGP, AMMECR1, ARHGAP6, CHKB, PLEKHA1, CPE, CEACAM8, CS, S100P, NRXN3, DEFA4, MAP2K6, ATAD2, PELI2, PLP1, PTGES3, MYRIP, MDK,
ADGRL2, PHB2, SV2A, ANKS1B, C1orf115, MTTP, SET, CCNE2, IFT70A, PCK1, TDP2, SLC24A3, CFI, TMED2, HPD, GPM6B, TLK1, CHD7, TYRP1, APOA1, YWHAZ, NLGN1, EIF4B, RAB13, SLC3A1,
LRIG1, PLPBP, IFT52, TCFL5, NR2F2, RESF1, UGT2A3, ESD, HCRT, AZF1, FGFR2, PQBP1, LAMC1, SPAG16, ZNF204P, PPARGC1A, EIF2S3, FKBP5, RRAGA, PRKAR2B, PDIA3, PDZD8, MT1H, FAM169A, LEPROT,
PRIM1, LRRFIP1, FOXG1, GINS1, PLIN2, BCR, PPP1R2, ZBED8, DHTKD1, HMGN2, RNASET2, FBXO3, ABCG2, SH3GL2, GARS1, SKIC8, MT2A, TRIM44, USP11, CST3, TBL1XR1, TOM1L1, IL27RA, PCCA

Decreased expression (249):
ADO, EGR2, CHAC1, SFRP4, MMP1, INHBA, KRT7, PHLDA2, PLAU, HSPA1A, MAP7, METRN, DUSP5, IER5, STC2, DYNLL1, CEL, CHI3L1, GREM1, DCN, PLAAT3, SULF1, NID2, DUSP2, IPO13,
TIMP3, COL10A1, EGR1, SLAMF7, MLPH, TM4SF1, AK1, PLK2, SLC75A1, PDE4DIP, HSD17B2, CCNA2, ITGBL1, AMIGO2, PDGFRA, COMP, CEMIP, SLC1A3, SMYD3, AMOTL2, TSPO, THBS2, LRRC15, AKR1B1, GADD45A,
GATA6, MFAP5, RNPS1, PTN, LPAR1, SMAD7, IGFBP6, TAGLN, BTF3P11, GAS6, SLC3A2, TPSAB1, LAT2, LIF, TNFRSF12A, MYO1B, VEGFC, LSR, ECM1, VEGFA, FOXD1, DUSP10, TMEM158, FAM30A, LTBP2,
CTSD, EPHA2, SIK1, PHACTR2, KIAA0930, PLPP2, ASNS, MUC5B, G0S2, TFF2, CD55, FKBP11, TBC1D12, CDH11, BSG, TPD52L1, RGS16, FIS1, AHR, CYTH1, PLXNC1, NOTCH2NLA, GPRC5A, DKK1, PDGFRB,
RAB25, ATP10A, RHOBTB3, MET, CKS2, DDAH1, ATF3, ADAM12, H2BC12, ATP13A3, TESC, PPL, TUFT1, DSP, IRS1, MPC2, OSBPL3, KLK10, COL11A1, CXCL10, PTK2B, NFATC1, LAMC2, CYP27B1, MXRA5,
CA12, CDKN2A, ICAM1, ITGB2, COQ8A, TFF3, CXCL2, KRT14, GEM, SERTAD2, SPP1, INHBB, LAMB3, YARS1, CDC42EP1, RHOD, CTSH, BIK, GSN, APOC1, HBEGF, NFKBIB, SPINK1, P4HTM, DHX32,
EFHD1, PLCXD1, NRBF2, PXN, NNMT, SOX9, SMAD3, CLDN4, SLC2A6, CPSF4, MCOLN1, SCG5, HMOX1, SLC7A5, S100A14, CTSL, JAM3, LUM, AGR2, NT5E, WDR7, ERMP1, ELN, ZC3H12A, MIR22HG,
BTK, BICC1, DUSP14, TNFAIP6, TRIM16, EML3, NOTCH1, PPP1R15A, HOPX, TMEM259, SPINK2, MICALL2, PFKP, NUP210, ARL4C, PTGS2, SFTPB, ABCC5, CYP1B1, ANXA10, CLTB, KLK11, ADGRF5, CAVIN3, JMJD1C,
SPINT1, MPRIP, NXN, PRSS22, CDC42EP3, ZNF22, PTPRE, MYOF, GCNT3, PILRB, KRT19, MICAL2, AKAP17A, SPATA20, ARHGEF2, PRSS3, KCTD5, SHB, ADAMTS5, SNAI2, DRAP1, CST6, PPIF, LAMP5, CD37,
S100A10, LY6E, EPS8L1, PMP22, KRT17, RABGGTB, TIMM13, CYBA, SNED1, BGN, COLEC12, SPOCK1, PRSS23, MAP2K2, RPP38, CCL4, SLC39A14, COMT, BRPF1, ISLR, YRDC, FBN1, IRAG2, TFAM
